Organism: Homo sapiens
Source: Enrichr library LINCS L1000 Chem Pert Consensus Sigs
Set type: genes differentially expressed after treatment with a drug or compound
Resource: https://maayanlab.cloud/sigcom-lincs/#/Download

Up-regulated or higher (249):
ABI1, ABLIM1, ACSL3, ADI1, AHCYL2, AIDA, AKR1C1, AKR1C2, AKR1C3, ALDH1A1, ANPEP, AQP1, AQP3, ARHGDIB, ARPC3, ATP8A1, BAD, BCL2A1, CAPRIN1, CCNA2, CCNB2, CD40, CD52, CD59, CD74,
CD83, CD93, CD99, CDC123, CEACAM6, CEACAM7, CETN2, CFAP20, CHI3L2, CHIC2, CHRDL1, CKS1B, CLCA1, CLDN10, CLDN5, CLDN8, COCH, COG5, CRAT, CREB1, CRYBG1, CSGALNACT1, CSTA, CXCL1, CXCL2,
CXCL5, CXCL6, CXCL8, CYB5A, CYBRD1, CYP1A1, DAXX, DDIT4, DEFB4A, DIRAS3, DMBT1, DRC9, DSC3, DUOX2, DUSP1, DUT, DYNLL1, E2F2, EAPP, EDNRB, EFNA1, EGLN1, EHF, ELF5, ELOVL5,
EPHX3, ERG, FABP4, FABP6, FCGBP, FGF13, FGFR3, FKBP1B, FOSB, FOXC1, GCG, GDI2, GHR, GLRX5, GNAI1, GOLM1, GOLT1B, GPC3, GSAP, HAT1, HGSNAT, HLA-DRA, HLA-DRB1, HMGB2, HMGCS2,
HOPX, HOXD1, HPGD, HS3ST1, IARS2, ID3, IFT25, IGFBP2, IGFBP5, IL13RA2, IL1B, IL1RN, INPP5F, ITGA6, ITPR1, JCHAIN, JPT1, JUNB, KDM3A, KLF2, KLF4, KLK11, KRAS, KRT14, KRT15,
KRT5, KRT6A, KRT6B, LAMP3, LMO3, LMO4, LRBA, LTB, LTF, LY6D, LY86, LYN, LYPD3, MAGEA3, MAGEB2, MALL, MAOA, MAPK1, MARCKS, MAT2B, MCL1, MDK, MEF2C, MGP, MMD,
MMP1, MMRN1, MOB4, MOK, MSMB, NAMPT, NDN, NPY, NR4A2, NUDT21, NUSAP1, ODC1, PCK1, PDAP1, PDCD10, PDCD4, PDE4B, PDLIM4, PDZK1IP1, PHOX2B, PI3, PIP, PKIA, PKP1, PLBD1,
PON2, PPP3CA, PRKAR2B, PRKCH, PRKD3, PRKRA, PRPS1, PTER, PTP4A1, QDPR, RAD23B, RALB, RARRES1, RBM3, RELB, RETSAT, RGCC, RNF128, RPS6KA3, S100A7, SEL1L3, SELENOP, SERPINA1, SERPINA3, SERPINB3,
SERPINB4, SERPINE2, SGK1, SH3BGRL, SHC1, SI, SIK1, SIRT3, SLC15A2, SLC25A12, SLC25A14, SLC25A5, SLC2A3, SLC44A4, SLC6A14, SLC6A15, SNAP23, SORBS2, SPINK4, SPINK5, SPRR1A, SPRR1B, SPRR2B, SPRR3, SPTSSA,
STEAP1, STRAP, SVIL, SWAP70, TCIM, TCN1, TGFA, TM4SF1, TMC5, TMEM14B, TMEM45A, TMPRSS2, TNFAIP3, TNIK, TSPAN8, TUBB2A, UCHL1, VAMP8, VCAM1, WFDC2, YME1L1, ZBTB18, ZC3H12A, ZEB1

Down-regulated or lower (245):
IPO13, MTRR, CP, MAN2C1, PSTPIP2, CELSR2, NOS3, HNRNPL, ATP2A3, CTSA, SERPINA5, CRY1, NIT1, GLDC, NACC2, ITGA4, MAPKAPK2, FADS1, MPPED2, PTP4A3, CTSL, AOX1, CHAC1, STK38, DAAM1,
DNPH1, PLCB4, SLC7A1, GZMK, PWWP3A, RTN2, CXCL10, CLIC5, NPDC1, SMG7, ZYX, SLC38A1, CLIP2, CLU, CD84, HBD, CAPN1, S100P, ZNF165, KRT23, TENT4A, ADCY1, MEST, FST, MECOM,
MYOF, MSX1, CST1, AMIGO2, CCND1, FAM107A, LGR5, CKM, SQSTM1, MPDZ, TNFRSF25, PHLDA1, MTHFD1, EHD3, ZNF83, ARHGAP29, DDAH1, FBN2, APOE, SRC, SERPING1, PDE4DIP, ALDH4A1, FUT1, LGALS3BP,
PBX1, RHOBTB3, NDRG1, SLC24A3, TPBG, DKK1, SORT1, STUB1, RND3, HNRNPA1, RBM6, BCL7A, SMARCD3, ARNT2, KRT8, TIMP1, RAB15, ID4, LY6E, KANK1, ZIC1, ITPR3, PAFAH1B1, FNBP1L, CILP,
KRT81, TSPAN4, PTPRM, TRIB3, SLC29A2, NR1H2, IFI27, SH3GL2, SAMD4A, ACTA1, KRT18, CAMK2N1, NVL, LAMA5, HOMER2, ITM2C, CLDN3, NUP210, PRKCQ, NFASC, FBP1, CLEC11A, SLC39A8, FBXO11, S100A8,
C1QA, GBP1, WBP4, CD9, SAMSN1, NFKBIE, TLN1, CXCL9, GTPBP8, SLC31A2, PDZD8, RBCK1, ABCG1, TST, OLR1, TRPC1, PLPP3, SCGB2A2, ANXA3, CST3, SCGB1D2, PPM1H, EXT1, LRRC2, PTGDS,
ASS1, CTSV, GAS6, NPIPB3, PUF60, RIN2, SLC14A1, MRPS2, CCR2, TNNC1, THBS1, XAF1, MTCL1, ACADVL, MMP19, EPCAM, AHNAK2, SLC20A1, MNAT1, TNNT1, SLCO4A1, SCGB2A1, PNKP, PIM1, OBSL1,
ESR1, SOX13, LAMP5, NUDT9, PNMA8A, VEGFA, P4HTM, CDC42BPA, CALM3, PTCH1, RGS16, P2RX5, CXCL11, MFAP5, AGAP1, ARHGEF12, EEF1A2, APOC1, CDR2L, PFKL, COQ8A, TLE2, RRBP1, EPYC, BMPR1A,
SPRY2, BEX1, PTHLH, FBLN1, GNA15, IKZF1, ADARB1, MMP9, RBM26, ABCA2, CD72, CDK18, PCDH17, DHRS2, NELL2, ORM1, SDC2, TLR4, MRPS10, MRPS16, LRRC15, EIF4E, TIMP3, AMOTL2, STON1,
PLXNB2, CDK16, SLC7A5, HSPB8, LIPG, SDC1, PCSK6, MFAP3L, SLC38A6, CDH11, SMAD7, SLC4A2, MGLL, FRS2, GDF15, CPSF1, WDR6, INSM1, IRF1, WASHC5

Set: Mitiglinide
